Organism: Homo sapiens
Source: Enrichr library HDSigDB Human 2021
Set type: gene signatures collected for Huntington's disease research
Resource: https://www.hdinhd.org/

Genes (13):
- TATDN2 (TatD DNase domain containing 2)
- SLC25A22 (solute carrier family 25 member 22)
- EXOC4 (exocyst complex component 4)
- NID1 (nidogen 1)
- NIPA1 (NIPA magnesium transporter 1)
- TUFM (Tu translation elongation factor, mitochondrial)
- CSNK1A1 (casein kinase 1 alpha 1)
- NF1 (neurofibromin 1)
- STMN3 (stathmin 3)
- TANC2 (tetratricopeptide repeat, ankyrin repeat and coiled-coil containing 2)
- CSE1L (chromosome segregation 1 like)
- DDX24 (DEAD-box helicase 24)
- EIF4A1 (eukaryotic translation initiation factor 4A1)

Set: Insoluble Proteins Enriched In Cortex Of 5 Wk R6/2 Mice Vs WT PMID29166617
Study: PMID:29166617
